LJP008 HA1E 24H-mocetinostat-0.12
Homo sapiens, Enrichr library LINCS L1000 Chem Pert

Set type: genes differentially expressed after treatment with a drug or compound
Resource: https://clue.io/

Up-regulated or higher (70):
ABHD4, ABLIM1, ACKR3, AKAP12, ALDH1A1, APOB, ARHGAP29, ARHGEF2, ASPN, BGN, BTG1, CD55, CHST15, COBL, COL11A1, CXCL1, CXCL6, CXCL8, CYFIP2, DDIT4, DHRS7, ELOVL5, FOXJ3, FYN, GALNT12,
GDF15, GULP1, H1-0, HERPUD1, HMOX1, IER3, ISG20, KCNMA1, KHDRBS3, LACTB2, LGALS4, MAGEA12, MAGEA3, MAGEA6, MAN1A1, MMD, MMP11, MTSS1, NAMPT, NAT1, PCK1, PEG10, PLK2, PLS1, PMAIP1,
PRKCH, RGS1, RGS2, RHOF, RPL38, RPS11, RUBCNL, SERPINA1, SERPINE1, SHTN1, SLC2A3, SLC38A1, SORBS2, STEAP1, STOM, SULT1A1, TFPI2, TUBB2B, TXNRD1, VNN1

Down-regulated or lower (39):
- TPM2 (tropomyosin 2)
- KRT5 (keratin 5)
- PODXL (podocalyxin like)
- KRT19 (keratin 19)
- KRT13 (keratin 13)
- ITGA4 (integrin subunit alpha 4)
- RNH1 (ribonuclease/angiogenin inhibitor 1)
- CBR3 (carbonyl reductase 3)
- TUSC3 (tumor suppressor candidate 3)
- LTF (lactotransferrin)
- OGFOD3 (2-oxoglutarate and iron dependent oxygenase domain containing 3)
- COX7A1 (cytochrome c oxidase subunit 7A1)
- CD24 (CD24 molecule)
- DMTF1 (cyclin D binding myb like transcription factor 1)
- CCL2 (C-C motif chemokine ligand 2)
- TACSTD2 (tumor associated calcium signal transducer 2)
- TRIM29 (tripartite motif containing 29)
- SPARCL1 (SPARC like 1)
- CXCL11 (C-X-C motif chemokine ligand 11)
- KRT17 (keratin 17)
- MEIS2 (Meis homeobox 2)
- HLA-DQA1 (major histocompatibility complex, class II, DQ alpha 1)
- IGFBP7 (insulin like growth factor binding protein 7)
- MMP12 (matrix metallopeptidase 12)
- DLG5 (discs large MAGUK scaffold protein 5)
- ADI1 (acireductone dioxygenase 1)
- SFRP1 (secreted frizzled related protein 1)
- GPI (glucose-6-phosphate isomerase)
- CRYAB (crystallin alpha B)
- TRIM22 (tripartite motif containing 22)
- TP63 (tumor protein p63)
- FBXL12 (F-box and leucine rich repeat protein 12)
- SLC39A6 (solute carrier family 39 member 6)
- PENK (proenkephalin)
- TP53 (tumor protein p53)
- FXYD3 (FXYD domain containing ion transport regulator 3)
- TMEM147 (transmembrane protein 147)
- DKK1 (dickkopf Wnt signaling pathway inhibitor 1)
- MELK (maternal embryonic leucine zipper kinase)
